Organism: Homo sapiens
Source: Harmonizome dataset LINCS L1000 CMAP CRISPR Knockout Consensus Signatures
Set type: gene perturbation
Association: gene-gene associations by differential expression of gene A following perturbation of gene B
Measurement: gene expression by L1000 assay

Increased expression (248):
GJA1, MLPH, AHNAK2, TGM2, RELB, SSBP2, PRAME, DSP, COG7, GOLM1, CP, CD14, TUBB2A, KRT7, H1-2, C2CD2, IDO1, IGFBP4, SCGB2A1, KRT23, SHTN1, EPHX1, TRIB2, HSPA6, CNPY3,
TNFSF10, CLEC7A, IFI6, COCH, H2AC6, INHBB, AQP3, IL1RN, SERPING1, KRT6A, AEBP1, TM4SF1, COLEC12, CTSK, HSPA2, BPHL, PAEP, PLIN2, PYGB, DAPK1, EHBP1, GMPR, GBP1, NXN, CST1,
PARP12, TAX1BP3, PSMB9, XYLT1, FABP5, ACP3, SPON2, IFITM1, RGS10, PERP, VSIG4, CXCL11, MAD1L1, AZGP1, NUCB1, ODC1, MAFB, KRT14, NKX3-1, GLO1, GSTO1, CHST15, NVL, C1QA, ST18,
GPX3, DUSP5, LBH, MUC5AC, CD55, C5AR1, CASP10, KAZN, PHLDA2, NQO2, FBLN1, LPAR6, HMGN3, GSDME, MX1, SORD, RAI14, RRAGA, NAPA, IRF7, RRAS, TYMP, TAP1, MUC16, RTN1,
TGFBI, C1QB, RXRA, HTRA1, BLVRB, JPT2, PACSIN2, RIN2, STEAP1, FCGR2A, POLR2D, SLC12A7, H2AC25, GBP2, TUBB6, NELFE, EMP1, ZNF331, FCGR2B, CD9, ANPEP, IGFBP1, P3H2, PLBD1, SIDT2,
BCL2L1, SCO2, KRT17, LSP1, IFI27, HCLS1, BAG3, REXO2, ST6GAL1, PIEZO1, WDR7, YBX3, PLPP3, SERPINB3, TMSB15A, KDELR3, CCL4, KLHDC2, EHD2, MMP19, FKBP11, CXCL10, CD34, SLC7A7, SFN,
HLA-DMB, IRF1, GSTA1, MMP10, MEST, SERPINB9, RND3, TBC1D8, CPM, SDC4, TMEM158, SERPINF1, TAPBP, HPGDS, FTH1, OAS3, H2BC5, TLR1, GTF3A, TSPAN4, MYOF, ARRB2, AVPI1, CHKB, CRISPLD2,
PPL, COMP, SCEL, TLE5, NAGK, SIX2, SLCO4A1, PYGL, SAT1, DEPTOR, NPAS2, SMCO4, APOL2, KRT16, BTN3A1, HSP90B2P, HCRT, PRDX4, NOP53, APOL6, COG2, CST6, DRAP1, UAP1, DNTT,
COMMD3, ABCG1, MTCH1, PMEL, RAMP1, GPRC5A, ATXN10, RUNX3, NOTCH1, ANXA1, DLK1, RNF19B, WWOX, TFDP2, CLEC3B, PLD3, EMP3, PLXNA1, PLEKHO1, MPHOSPH8, SDC3, FXYD3, SPR, HSPB1, KDM7A,
RAP1GAP2, SNX10, RSAD2, APOD, IL1B, ALDH9A1, GABRP, SAMM50, UPK1B, NID2, TPSAB1, S100A2, NTS, PMP22, TACC2, MPP1, NSMCE4A, BTG2, RALB, COQ8A, COL6A2, EYA2, SERPINB2

Decreased expression (250):
SLC75A1 CXCL12 AZU1 BEX1 CTSG OLFM4 RNASE3 ELANE MPO RNASE2 LGALS1 SPINK1 DNM1L SNAP25 CLC FGF13 GOLGA8A PDGFD DHRS2 SPRED2 ATP8A1 MGP SORL1 LAMP5 SLC7A11
MARCKS CXCL14 PKIA P2RX5 STMN2 LRRC17 MS4A3 TLR4 ASCL1 SLC38A1 HOXB6 SEL1L3 UBQLN2 SYT1 LMO2 RGS5 CLCA1 LCP1 NR3C2 VAV3 AKAP8 CGRRF1 COMMD8 SPINK2 UCHL1
CANX XPO7 FLT3 GNG11 FEZ1 LCN2 ABCB1 CLU ATP5ME NTRK2 CCP110 GGH ASPH KRT20 ATP8B4 IKBKE ITPR1 IARS2 TMT1A CEACAM7 SGCE PRTN3 DACH1 RNF4 SKIC8
STUB1 DNAJB14 ATP1A1 SPRY2 GATM UGT2B15 SERPINA3 FOXG1 DOK5 FLRT3 SCAMP1 CCL14 RUFY3 CRABP1 SPP1 CDH3 GPA33 LMNB1 KBTBD11 GPM6A NEAT1 MTUS1 PLN PADI2 PCLO
EFHD1 ATP10B AGPAT5 SYBU ERBB4 EEF1A2 PRRG1 DLD SPINK4 NRN1 MOAP1 EXOC5 TAC1 BMP2 RASGRP3 ALCAM IL6ST PKP2 TARP PPP1R16B DEFA4 RRS1 CAPN6 ADD3 GUSBP3
CEP170 CD63 DAD1 LSM5 PDIA3 RHOBTB3 HNRNPA0 UGT2B17 IGF2BP3 C7 ATP5MC2 FABP4 MED28 MUC2 LSM8 MFAP3L RPA3 NIBAN1 SCARB2 ADAM19 TNIK STAG3 PCLAF RAB29 UBE2H
NRGN OSGEPL1 CDH2 POU2AF1 SPIN1 CDKN1B CPE ITGA2 FNBP1 UGT2B28 EEF1D KIF1A CRK S100P OXA1L CDC50A TOX DRAM1 SLBP THSD7A AP1S1 TAF15 RAB1A PPP1R13B FKBP14
PBX3 PPP1R3C LIMCH1 SCN3B BBOX1 CLDND1 RPS17 MAP2K6 SEMA3C PRNP ADGRA3 RNF146 FAR2 MYBL1 DMXL2 HOXA5 PCNP TWSG1 PCP4 HERPUD1 NES DEFA5 CA2 ARMCX2 ATAD2
UQCRB MYL6B TP63 SLC12A2 ZG16 PFDN4 ABHD18 SINHCAF H2AZ1 BTG1 FOXF1 DAZAP2 DACT1 TRIB3 PSMB4 NELL1 LIMA1 ACAT2 NFASC SYNE2 MAB21L2 SRI CA4 SLC25A12 PTGER2
ZFPM2 UBR5 SEC61G PHTF2 ITGAE TEX10 GAPDH TSPYL4 SNRPE KCNJ15 ERLIN2 STRN3 FHL1 FKBP5 SCAF4 GALNT7 ENTPD4 CACNA2D2 EDEM3 GPR37 CLEC11A FABP7 TPBG CYB5R2 TMEM38B

Set: MFSD10
major facilitator superfamily domain containing 10. This gene encodes a member of the major facilitator superfamily of transporter proteins. The encoded protein likely functions in efflux of organic anions, including the non-steroidal anti-inflammatory drugs indomethacin and diclofenac. Alternatively spliced transcript variants have been described. [provided by RefSeq, Mar 2009] (NCBI Entrez Gene Database, 10227)
Link: https://ncbi.nlm.nih.gov/gene/10227
